Organism: Homo sapiens
Source: Enrichr library LINCS L1000 Chem Pert
Set type: genes differentially expressed after treatment with a drug or compound
Resource: https://clue.io/

Up-regulated or higher (28):
ARHGAP22 ARHGAP26 ATF2 ATP2B3 CASQ1 CDK10 COL4A3 DICER1 ECEL1 FBP2 HIC2 IFNGR1 ITIH3 ITIH4 KBTBD11 LOX NR0B1 NRF1 NUDT21 OTOF PCLAF POU3F2 PRDM10 PRR14 PRR5
TCF20 VPS26C XBP1

Down-regulated or lower (93):
AASDHPPT ADRB2 ALDH18A1 ANKS1A AOX1 APMAP APOOL ARID5B ASRGL1 ATG9A ATP2A3 ATP2B2 ATP5MJ ATP9A ATXN10 BAZ1B BBS7 BMP7 CALY CAPZA2 CASP2 CCDC25 CCHCR1 CD163 CD320
CDC14B CDC23 CDC27 CDKN2AIP CELF2 CELSR1 CERS4 CETN3 CGREF1 CIAO3 CLSTN1 CNOT3 CNOT8 COASY COQ8A CREB3L1 CSTF1 CYP11A1 CYP4A11 DEGS1 DHRS2 DNM1 DUSP3 EMC7 EML3
ENPP1 EVL FGF14 FGFR2 FLI1 FOXN1 GAL3ST1 GDNF GJA4 H2AC11 HLA-DRA IFI44L IFNA2 ITCH LHCGR LMTK1 MAB21L1 MRPS16 NARS1 NPEPL1 NUP133 OPLAH OTUB1 OXA1L PAK6
PHKB PIN1 PKLR RAI14 RETREG2 RPA1 RPL18 STAT5B STUB1 TICAM1 TMEM230 TMEM97 TPD52L2 VPS28 XK YKT6 ZDHHC6 ZNF329

Set: CPC014 PHH 24H-BRD-A80960055-10.0
